Organism: Rattus norvegicus
Source: Enrichr library DrugMatrix
Set type: genes differentially expressed in rat or human cells and tissues after a compound
Resource: https://ntp.niehs.nih.gov/drugmatrix/

Up-regulated or higher (321):
Perp, Park7, Calm3, Tfrc, Itgb1, Alas1, Pabir1, Sesn1, Habp4, Fahd2a, Rnasek, Aldh6a1, Luc7l2, Decr1, Pdlim1, Rpl35a, Mrpl18, Cox7a2l, Atp6v1f, Ifngr1, Csrp1, Tspan12, Npepl1, Gadd45gip1, Sub1,
Tbca, Cdv3l1, Ubr5, Nme2, Bckdhb, LOC685548, Khdc4, Use1, Cidea, Trim35, Akr1b1, Macrod1, Trak1, Maf1, Slc4a1ap, Selenoh, Fth1, Coq3, Arf4, Acaa2, Nop53, Rpl12, Phyhip, Vdac3, Rapgef5,
Klc1, Pfdn5, Stt3b, Acadl, Golga7, Hspb7, Cltc, Rpl32, Nr1d2, Kiaa1191, Nudt7, Psme4, Tpm1, Exosc4, Ttn, Arl2bp, Ilk, Ndufs7, LOC100910558, Ifrd1, Myh11, Rbm39, Bag3, Ccdc80, Pnrc2,
Rpl6, Rsl1d1, Cebpd, Rpsa, Zc3h15-ps3, Enc1, Casq2, Ctnnal1, Dnajc8, Ccn2, Cav1, Smarcd3, Klf9, Eif3h, Ergic1, Scn7a, Cav3, Rpl10a, Jade1, Bag1, Dusp11, Ndufa3, Ndufb7, Srsf11, Cdk1,
Spsb1, Tgoln2, Lmod2, Atf3, Spag9, Rab5if, Tomm20, Rrp7a, Acat1, Tob2, Plbd2, Fam162a, Cnn3, Rhoa, LOC690109, Ndufb8, Mif, Herpud1, Bhlhe41, Pgap6, Stn1, Flna, Dnlz, Pdlim4, Gripap1,
Chrac1, Cox8b, Rbpms, Rps6, Postn, Wsb2, Psmc1, Etfb, Oaf, Akt2, Dcn, Hspb8, Rps5, Fgf9, Ppargc1a, Dyrk2, Cops6, Zfp638, Ece1, Fitm1, Acadvl, Tie1, Cox7b, Polr2f, Kdelr1,
Rps20, Col4a5, Rpl39, Fabp4, Gnb1, Psma4, Mrps30, Bola1, Tpt1, Rack1, Myl3, Auh, Timm10, Pfdn2, Ddit4l, Mdh2, Ankrd13c, Abra, Mrps15, Mrpl43, Kank1, Aopep, Nfib, Raly, Ppfibp1,
Csrp3, C19h1orf198, Dstn, Hspe1, Ran, Abi3bp, Rnf7, Ssr3, Timm13, Scn1b, Lmcd1, Rpl23, Kcna2, Timm21, Arl8b, Tmed7, Mpst, Ltap1, Ercc3, Ndufv2, Resf1, Sod1, Pdlim3, Depp1, Phospho1,
Cd74, Urod, Lgals1, Npm1, Tppp3, Ppm1a, Kdelr2, Calm2, S100a4, Psma2, Rps8, Prdx1, Gpcpd1, Ppp1r12c, Retreg1, Hmgb1, Prkar1a, Mfn2, Nudt4, Mrps18a, Sorbs1, Mrpl27, Mgp, Camk1, Ndufs2,
Hadh, Vegfa, Tnni3, Sypl1, Rps19, Dync1i2, Ckm, Pdcd6, Rnf10, Zfand6, Tmem126a, Hnrnpk, Churc1, Pnpla2, Plaat3, Dennd5a, Ankrd10, Ywhah, Tmod1, Cr1l, Rps10, Selenow, Hsd17b10, Spop, Cox18,
Tarbp2, Gclm, Clk3, Hcfc1r1, Nek7, Ndufb10, Ndufs6, Adprhl1, Ybx1, Eif5, Ndufb5, Snrpb, Mxd4, Cfl1, Tmed9, Son, Rbm3, Smim3, Rhoc, Tmem9b, Tram1, Arl6, Anxa1, Trappc13, As3mt,
Sdf4, Bri3, Plpp7, Timp2, Vim, Fyttd1, Tmed2, Tagln, Ptcd3, Bzw2, Atp5mf, Gadd45a, Chchd3, Ppp2ca, Selenof, Cox5a, Arf5, Snrpel1, Thbs4, F3, Grpel1, Txndc12, Hprt1, Nnt, Uqcrh,
Ube2b, Lamp1, Inha, Nfe2l1, Ccdc141, Ldhal1, Tagln2, Tmem65, Lgals3, Tcp11l2, HIAT1, Per1, Itga7, Nek3, Pdk4, Lamtor2, Sparc, Coq5, Efr3a, Rps17, Hdip1

Down-regulated or lower (278):
Tmem38a, Obscn, Triobp, RGD1561181, Dst, Cxxc5, Sf3b2, Plat, Cic, Gypc, Mrpl10, Gabpb1, Cs, Btf3, Dhrs11, Ciao2b, Fech, Csde1, Vps51, Rps6kb1, Cops4, Esd, Bach1, Igfbp5, Tmem147,
Trnt1, Hk1, Cdk11bl1, Samm50, Atp6v1c1, Tcf4, Fhl2, Sms, Diaph1, Emc2, Prdx2, Pecr, Pklr, Snx3, Rere, Shank3, Eef1b2, Papss1, Eif2b4, Kgd4, Clic2, Pccb, Cisd1, Ppp1ca, Hmga2,
Cbr4, Sh3bgr, Gstp1, Ube2z, Wbp2, Smad5, Tle5, Atp5pb, Ccnd2, Tln1, Adora3, Msrb1, Puf60, Ndufa10l1, Pla2g5, Thap3, Immt, Isg20l1, Ola1, Cstb, Tomm22, Hrg, Phldb1, Hopx, Sert1,
Akt1, Selenop, Ip6k1, Psmd11, Aldh3a2, Mlip, Mmp14, Rbpms2, Cox10, Cryab, Arhgap21, Mgat3, Cavin3, Dsp, Ubl3, Trim72, Pcmtd2, Glod5, Neurl2, Nlgn2, Ephx2, Vps29, Rab28, Pkig, Ddx6,
Clu, S100a16, Psme1, Dnpep, Fcf1, Plpp3, Abtb2, Mrps9, Ddc, Smim7, Atp5mc3, Id1, Ccng1, Atp5po, Timm17a, Pmm2, Mpc1, Coa5, Sptbn1, Ndfip1, Cox15, Lman1, Atp1b1, Mrfap1, Suclg1,
Penk, Popdc2, Jup, Mrpl17, Mag, Timm8a1, Glul, Lzts2, Adam15, Itgb1bp2, Tgm2, Fam120a, Slc12a7, Cpd, Alpk3, Sparcl1, Kmt2b, Gask1b, Faap24, Mrps18b, Phpt1, Ltbp4, Gfm1, Tspan3, Chst10,
Eif3g, Podxl, Pcsk6, Ciapin1, Prph, Prpf6, Dlc1, Tjp1, Ankrd9, Doc2g, Cdc42, Nap1l4, Inhbe, Kansl2, Pmvk, Ibsp, Slc25a4, Rbbp7, Ppp1r3c, Septin2, Pacsin2, Col5a1, Ahdc1, Babam2, Actn2,
Ctsf, Fos, Kmt5c, Pcsk7, Arid2, Pts, Slc16a1, Rhot1, Slc45a4, Atp5f1d, Pacc1, C20h6orf136, Zfp36l1, Mapk6, Ldb3, Ntmt1, Usp2, Sorbs2, Fhl1, Hmgn3, Coq7, Thada, Rraga, Rrad, Tmcc2,
Lyz2, Lrrfip1, Nedd4, Ptgr1, Psmb4, Serf2, Ndufaf8, Tacr1, Hspb6, Mrps5, Coq10a, Rnf114, Iftap, Cops9, G0s2, Alas2, Ywhag, C18h18orf32, Pcca, RT1-Da, Mtx2, Acta1, Mypn, Mrpl30, Pkp2,
Stat3, Napa, Ndufb11, Atp5mc1, Lgals3bp, Gja1, Miga2, Idh3g, Tmem50b, Capn15, Dlat, Echs1, Pitpnb, Pkdcc, Hbs1l, Ldha, Dnaja2, Pgam1, Ppp1r14c, Slc38a2, Zfp330, Klf4, Dock9, Naxe, Banf1,
Cavin1, Pfdn1, Slc6a18, C1qbp, Bmal1, Dram2, Smpd1, Tns1, Rangrf, Tubb4b, Lamtor1, Zeb1, Nptxr, Atp5mc2, Ppp1r18, Spink8, Rtl8a, Pnrc1, Sdhb, Atp5f1a, Ppp1r9b, Mrpl28, Cul3, Uso1, Id3,
Nexn, Agl, Foxa3

Gene set: Dexchlorpheniramine-3 mg/kg in Water-Rat-Heart-3d
